Organism: Mus musculus
Source: BioGRID ORCS
Library: Murine lentiviral gRNA library (version 1) (CRISPRn, knockout, Cas9)
Format: Pool, negative selection
Genes scored: 19149
Analysis: MaGeCK
Hit criterion: Score.2 (FDR) < 0.1
Study: Tzelepis K (2016), PMID 27760321

Hits (360):
Mad2l1, Rps5, Rpl19, Ptpa, Kif18b, Uba3, Gtf2b, Gtpbp4, Mcm7, Metap1, Pwp2, Gins4, Wdr77, Psmd11, Pum3, Pes1, Nubp2, Hspa5, Dkc1, Pnn, Uba2, Cct5, Hsd17b10, Mfn1, Uqcrc1,
Vps13d, Cse1l, Efl1, Mcm6, Hypk, Vps72, Polr3b, Rps18, Plk1, Med25, Aldoa, Pmpcb, Luc7l3, Jak1, Thg1l, Marchf5, Mphosph10, Rrm1, Tnpo1, Hdac3, Rrp1, Tmem11, Alg13, Abcb7, Med6,
Atp6v1d, Nfs1, Gatb, Psmg4, Polr2b, Psma7, Actl6a, Snrnp200, Ykt6, Dnajc9, Hinfp, Nars1, Slc39a10, Napa, Fntb, Sars2, Cars2, Triap1, Mbtps1, Gnl2, Psmd3, Nfyb, Tbl3, Tcp1, Sbno1,
Eprs1, Xpo1, Rpf2, Cct4, Dctn6, Rars1, Chek1, Mrps18a, Atxn2l, Dync1i2, Ddx3x, Sacm1l, Ppp1cb, Dctn2, Ciao3, Psma6, Mrps17, Pop5, Psmb4, Clns1a, Rbbp4, Pitrm1, Paxip1, Rack1, Sprtn,
Pold1, Ppp2ca, Eif3e, Kin, Pop1, Cct7, Ppp1r12a, Tex10, Ciao2b, Dtl, Smarca4, Orc6, Pdcl3, Fech, Nol6, Rrp15, Rrp9, Gpn3, Rnaseh2a, Rfc5, Cenpm, Brf1, Msto1, Srfbp1, Pgs1,
Rpl4, Ddx55, Crcp, Sub1, Cops6, Ddx27, Utp15, Nrf1, Fxn, Exosc8, Nmd3, Chmp4b, Ppil4, Utp6, Rbm22, Rpl37, Aurkb, Pigu, Ssbp1, Ccnf, Phf5a, Psmb6, Ints5, Prim2, Ppp2r1a,
Mrpl53, Ppp4c, Psmd8, Sec24c, Gnl3, Psmd14, Las1l, Sf3b5, Top3a, Rpl7, Ubp1, Vps28, Dph6, Cnot1, Snap23, Lsm3, Pnkp, Ddb1, Ppp2r3c, Mrpl10, Brca1, Dcaf7, Spring1, Trmt61a, Trappc5,
Rpl13, Grwd1, Pot1a, Psma2, Rars2, Alg2, Uba1, Hus1, Kat8, Eif3h, Actr2, Eif2b1, Vma22, Rpap1, Polr1c, Ice1, Psmg2, Fbxo5, Naa25, Riok1, Ubtf, Mms22l, Mrps35, Elp3, Psmb5,
Dbr1, Ddx23, Psmd6, Aamp, Supt16, Bcs1l, Eef2, Eif5, Ndufs8, Ndufb9, Fanci, Ndufb8, Dhx29, Rpl18, Polr1f, Eif2b4, Esco2, Tafazzin, Gml2, Psmd4, Dtymk, Tonsl, Hars1, Tsr2, Ddx54,
Chmp2a, Polr2h, Max, Rps9, Pcbp1, Cct8, Mrpl42, Med7, Lifr, Tex24, Tfcp2l1, Atp2a2, Dpagt1, Cnot10, Sox2, Cops8, Hspa8, Chmp3, Vps29, Mrgprd, Nop56, Slc6a21, Ufd1, Rpl14, Naa15,
Wdr82, Tmx2, Ash2l, Esrrb, Ngdn, Polr2j, Scap, Cdk7, Cinp, Mrps24, H2-D1, Psmd1, Hgs, Anapc11, Ddx18, Nip7, Slc30a9, Pcna, Psmd12, Psmc1, Rpp21, Arcn1, Spout1, Polr3k, Mtg2,
Atp5f1d, Nup214, Wdr43, Coa7, Uxt, Brap, Iscu, Trappc11, Cars1, Creb1, Gabpa, Qars1, Tars1, Polr1h, Hspa14, Ticrr, Nedd1, Rpl13a, Eif4g2, Pkm, Exosc2, Ptpn6, Nufip1, Ppox, Fnta,
Wdr48, Urod, Pou5f1, Prpf38a, Adat2, Psmd13, Vps25, Ankrd11, Wdr3, Wdr33, Gnl3l, Nop16, Rsl1d1, Cul3, Sco2, Med24, Pak1ip1, Pdcd2l, Dohh, Lrp6, Tcof1, Anxa6, Dnaaf5, Rps20, Gtf2h3,
Barhl1, Txn1, Dna2, Gpn2, Ndufs1, Pole2, Gm5591, Ddx47, Cyp2j9, Polr2f, Smc4, Gtf2e1, Smarcb1, Ran, Seh1l, Xrcc2, Cep192, Cherp, Tsfm, Rps11, Dazap1, Pelo, Yars1, Pggt1b, Rev1,
Sf1, Rbbp6, Mrpl3, Nsmce4a, Gpkow, Rrm2, H2az1, Usp36, Thap12, Exosc7

Screen: Cell-essential genes in JM8.F6
Depleted genes were identified at a cutoff of FDR 10% (FDR < 0.1).
Cells: JM8.F6 (Embryonic Stem Cell Line)
Setup: Timecourse, 14 Days
Phenotype: cell proliferation
